Gene set: NEK7 knockdown 96h MCF7
Species: Homo sapiens
Database: Enrichr library L1000 Kinase and GPCR Perturbations
Set type: genes differentially expressed after knockdown, knockout, mutation or overexpression of the named gene
Resource: https://clue.io/

Up-regulated or higher (300):
GAS8-AS1, MGC13053, FSHB, PPP4R4, ASB1, IGHA1, S1PR2, AVPR1A, MGAT3, TEF, TICAM1, GPR27, PHF8, SERPINA10, ARHGAP28, HBB, SUGP1, NBR2, RANBP3, MAGEB3, POLR2A, ZXDB, HEXA-AS1, DRD2, ARL2BP,
TIGD6, GRIN2C, CASS4, CACNA1C, BCL9, LLPH, INSL5, GHSR, ZNF80, POM121L9P, ADRA1A, NUDT18, DRC4, CHRNB3, VWA7, NDUFAF5, SF1, PLSCR2, FOXI1, DKFZP434A062, LOC729164, ZBTB7A, KDSR, CACNA1E, KMT2A,
PHF7, FLJ42627, TNP2, SUPT7L, TMEM127, PDCL, KCNH6, RIC8B, RUNX1, PEX5, NHLH2, IDUA, ESS2, YTHDC1, ZBP1, PDE6A, XYLT2, ZHX3, S1PR5, MR1, SPR, RREB1, UBE2I, ZNF44, ZNF234,
PMFBP1, ADAMTS20, SHCBP1L, SPATA1, MAN1B1, PRM2, DIAPH2-AS1, GYPE, PKDREJ, WRNIP1, TAS2R13, TRIO, SEMA3D, MEAK7, NR2E3, ADCY10, SNTB2, PLEKHA8P1, OGFOD2, GTPBP1, ZNF79, LZTS1, HTR7, CCDC87, ATP5F1B,
CYSLTR1, RHOC, CDADC1, MAP2K7, PRDM9, SLC52A1, TUBA1B, IDH1, EPM2A, TRD, ELL, USB1, RECK, GPR162, RAB35, ZPBP, BTG4, OSBPL7, IFNA6, CTCF, POU1F1, RBMXL2, NCOR2, LETM1, CCDC144A,
ZNF81, ZNF549, LOC100129648, MTNR1B, PI4KB, BTF3P11, NRG2, AP4E1, GOLGA6A, LPCAT3, NELFA, ZKSCAN8, MIP, GTPBP10, PLEKHH3, ZNF224, GPR75, DTNB, RFX1, CHRNB4, IZUMO4, MICALL2, CMA1, MAU2, BTG2,
CYLC2, CLEC16A, CCIN, CCDC91, ATPAF2, GARNL3, C6orf120, LALBA, CIITA, PDE6B, SIX5, PDHA2, OR10H2, CSHL1, SLC9A7, CCDC25, RPS16, PHLDA3, VDAC1, GSG1, LOC157562, MYH15, C5AR2, ZSCAN32, IL5RA,
CEP250, NPC1L1, TMEM121, UROD, ANKRD40, RAB40A, SCIN, OBP2A, KCNK13, NPY4R, CLSTN3, SIM1, POMP, CFTR, RHBDL1, SIK2, TRMT1L, NPY2R, CSN1S1, NR5A1, FBXW2, HCN4, ITPR2, LAMB4, COX6C,
H2AC15, PDPK1, RBM8A, DIPK2B, RPL24, NAA60, THAP3, NXPE3, PROZ, AQP6, BTN2A2, SMAD5-AS1, SCAND2P, BAZ2A, PDE6H, CHRNA10, HR44, MYO7B, ZNF510, GDNF, MECP2, RGS9, SSBP3, PRPS1L1, GRK4,
AZGP1P1, KDM4B, CD160, LCOR, CDIP1, POFUT2, DEFB126, SIRT3, PAPOLB, CRHR2, OR2J2, CSN2, NIPBL, VENTXP1, NFASC, OR2F1, LMX1B, ZZEF1, TBC1D2B, SPATA31F2P, PCDHGA11, TBX5, LOC440792, GH2, TAS2R14,
IGSF9B, GUCY1B2, FRK, PDE12, INPP5B, RAB28, AKAP5, CELF1, GOLGA1, STX6, SLC9A5, VHL, LRRN2, IRAK4, TSHZ2, PCDHA6, GABRQ, PLA2R1, PIK3R4, TTC38, ZBTB6, ELAC1, H6PD, RAD52, APOBEC3F,
HES2, LMF1, RPL13A, JAK3, FN3K, GNRHR, ADORA1, HUWE1, IVD, TBC1D29P, TNKS, SMCP, SOCS1, LOC100131298, TNRC6B, ABHD2, MMP24, EPB41L5, FLJ11292, ABO, ZNF174, PFKFB4, ERMAP, STEEP1, CASP10

Down-regulated or lower (300):
ABI2, ABRAXAS2, ACKR2, ADAM5, ADAMTSL4, ADCK2, AKAP3, AKIRIN2-AS1, ALOX12B, ALOXE3, AMELX, AP2M1, APBB1, APOL5, ARG2, ARHGEF15, ARHGEF4, ARMCX4, ARR3, ASB4, ASIC2, ASNSD1, ATAD5, ATP4A, ATXN7L1,
B3GALT1, BABAM2, BEST1, BRF1, BRSK2, BTNL2, C11orf16, C13ORF41, CABP1, CACNB1, CACNG5, CAMK2A, CAMKMT, CASD1, CASZ1, CAV3, CBX8, CCDC15, CCDC33, CCZ1, CD5, CDC25C, CDH12, CDH20, CDH9,
CDK5RAP2, CEACAM3, CENPO, CEP41, CEP97, CGGBP1, CHRM2, CIB2, CLDN14, CMKLR1, CNGB1, CNGB3, CNKSR2, COQ2, CORT, CPNE6, CRHR1, CRYBB1, CST8, CYB561, CYP11B2, CYP20A1, DHX57, DLGAP1, DLGAP2,
DNAJA4, DNAJC28, DSTYK, DVL3, ECH1, EDA, EEF1AKMT2, EIF3E, ENOPH1, EPS8L1, FAM3C, FDPS, FGF6, FLJ20712, FLRT1, FRAS1, GABARAPL3, GFM1, GGCT, GJA8, GJC2, GLB1L2, GLRA1, GML, GMPPB,
GPATCH4, GPR135, GPR21, GPRIN2, GRHPR, GRIN1, H1-1, H2BC13, HACL2, HCRT, HDAC2, HOXA2, HRH3, HRH4, HS3ST3B1, HSP90AA1, HSPBP1, HTR1D, HTR6, IARS2, ID2B, IDI2-AS1, IFNA10, IFNA16, IFNA21,
IFNW1, IFT56, IL1RAPL2, IMPG2, INE1, IQGAP1, IRS4, ITGB1BP1, JPH3, KCNAB3, KCNQ3, KIF17, KLK14, KRT36, KRT37, KRT38, KRT8, KRT83, KRT84, KRT85, KRT9, KRTAP1-3, KRTAP4-7, KRTAP5-9, KRTAP9-9,
LDHA, LENEP, LGALS13, LGALSL, LIM2, LLGL1, LMAN1L, LOC399904, LOC51145, LOC57399, LOC730227, LOC80054, LONRF3, LUZP4, MADCAM1, MC2R, MIIP, MIR600HG, MKRN7P, MOSPD3, MTFR1, MTHFR, MTMR8, MTNR1A, MYOZ3,
NAAA, NOCT, NOL10, NOS1, NPVF, NR6A1, NTN1, OPN1SW, OPRM1, OR1A1, OR1A2, OR1F2P, OR1G1, OR2S2, OR7E24, OSGEPL1, PAFAH1B2, PBOV1, PCDHB12, PDE6G, PDIA2, PDZD7, PELP1, PHLDB1, PIGO,
PKNOX2, PLA2G3, POLG, POU6F2, PPIA, PPIF, PPP1R3A, PPP2CA, PRAMEF11, PRDM1, PRDM14, PREX2, PRKAA2, PRKAG1, PRKN, PRPF18, PRRG3, PRY, PSORS1C2, PTTG2, PYGO1, RAN, RAPSN, RBM34, REST,
RFX3, RFXAP, RGS6, RGSL1, RHEB, RIMS2, RNF8, ROS1, RPL11, RPL28, RPL3, RPL31, RPL4, RPL8, RPN1, RPS3A, RPS6, RPS6KA6, RTL10, RUSF1, RXRG, SCN2B, SFRP5, SH2D3A, SIRPB1,
SLC22A6, SLC30A5, SLC5A4, SLC9A3, SMIM2, SMNDC1, SNW1, SOX21, SP3P, SPAM1, SPTBN4, SQLE, STRN, SYDE1, TAF1B, TARS1, TAS2R8, TBL1Y, TBL2, TCP10L3, TEX13A, TEX13B, TFAP4, TGM5, TIMM9,
TMEM214, TNFSF12, TOM1L2, TREX2, TRIM15, TRIP11, TSPY1, TUB, TUBA8, TUBGCP2, TYRO3, UCP3, USE1, USP22, VIPR2, WNT10B, XIST, ZFR2, ZNF197, ZNF208, ZNF286A, ZNF343, ZNF484, ZNF749, ZSCAN5A
